Gene set: Alzheimer Disease Up-Regulated Genes In CA1 Area Of Hippocampus Liang PMID18270320
Species: Homo sapiens
Database: Enrichr library HDSigDB Human 2021
Study: PMID:18270320
Set type: gene signatures collected for Huntington's disease research
Resource: https://www.hdinhd.org/

Genes (1180):
CRAMP1, GRB2, LDB3, ZNF503, TMEM108, MINDY4, SSTR2, SLC35B4, POGK, KPTN, TAB2, TRIM46, ELFN2, THAP1, TFEB, KDELR1, RPP14, FOXO6, SUMO2, KLF9, TMEM106B, GPR180, CUEDC1, KCNMB4, COA8,
HACD2, XPOT, PSPH, MINK1, TCF7L2, H4C4, SETD6, ZDHHC18, WASHC4, SNRNP48, RSRC1, PCDHGA10, SLC25A23, CEBPD, HGH1, ARMH4, ZNRF1, PHF6, THRA, TNPO1, PTPN13, ZXDC, NAA60, MFHAS1, TMEM175,
DDX39B, AP3D1, PSD3, TOX4, SLC15A2, LATS1, H4C8, HPS1, DBT, CRLF3, CSGALNACT2, KDM5A, PCDHA7, BBS7, UBE2J1, KCNG1, ANKRD13A, OS9, TM2D1, NME4, GPR27, RSF1, REV3L, ACTR2, LIFR,
MPDZ, C1GALT1, DAB1, BICD2, SHROOM1, TFE3, EP300, AHR, MVK, TVP23C-CDRT4, SAFB2, ATP6V0E1, TXNL1, ITPR1, NDUFS8, GAS7, RAPH1, HERPUD2, PHYKPL, CASKIN1, CRLS1, PXK, EFNB2, MAFG, PAK3,
ZNF213, NBN, VPS13C, RAP2C, FGFR1OP2, BCL11A, PCDH17, EIF4G3, HDGFL3, TRIM13, NTRK3, CSNK2A1, RFPL2, DIAPH1, SLFN5, PHTF2, SOX15, GTF2IRD2, CUX1, DYNC2LI1, FLRT1, TDG, HOMER1, MLEC, UBN1,
KLHL42, CLU, LMF2, YY1, GREB1, GRK5, MMD, UBAP2, PMS2, KATNB1, MAPKBP1, EIF5B, SERPINB6, GRK6, AMER2, CHD4, RBM48, IGF2R, TAF1L, KMT2E, TVP23B, ZNF207, TMEFF1, KLHL21, KCNC1,
KMT2C, EHBP1, F11R, GPRIN3, LDB1, ZNF708, GPR155, LCA5, LYRM2, MED16, ACVR1B, GNAO1, PPARD, SF3B4, CDC14C, POU3F2, XRCC2, ANXA11, PM20D2, PPP4R2, PRKAR2A, LCORL, HNMT, PREPL, PFKFB3,
MRI1, MALAT1, ORAI2, NOL4, PWWP2A, KRR1, PHACTR2, UBE2Z, RAI1, DOK6, SLC4A7, ANKS1B, BBX, BOLA2, DUSP18, PGF, SLC2A1, PGAP1, GAREM1, TRIM23, MAP1B, IGDCC3, PCDHGB4, THOC2, H4C15,
CHD9, TRIM14, GREM2, MRPL19, ATG12, TOB1, BOLA2B, MAFK, COG5, RBFOX2, SHANK3, CLIP1, EIF1AY, ZC3H11B, PCDHA11, CEP104, DNASE1, TIAL1, GLG1, SCAMP2, PCDHGA7, ZBTB46, ANKRD46, CDK6, CELF5,
ERGIC1, CSNK1G2, XIAP, PDCD7, CCDC181, RGS7BP, PCDHGC4, NLN, AJAP1, CMAS, LRP3, PCDHGC5, SGPL1, NUDT19, MCOLN3, MAN2A2, MARCHF1, TMEM222, SESN2, DDX27, CEP164, TBL1Y, NEGR1, EIF4E, ZNHIT6,
MPP2, RHOB, ENTR1, TNRC6B, FLRT2, MOSMO, APP, PLEKHG5, FNIP1, RHPN2P1, KLF15, AAK1, POLR2J, DTYMK, POLR2J3, PIK3C2A, PCDHA4, ZMIZ2, RBMS1, DGKG, FAM168A, MNT, CXXC5, ZDHHC14, TENT4B,
PTPA, CAMK4, DRC11, KLHL8, JUN, BCL7A, TSEN34, PRRC2C, TMEM80, SBK1, NTAN1, ARHGAP33, EPG5, CAPN1, TMEM14DP, PCDHGA2, BPNT1, LRRC27, ANKRD13D, NAV1, MIR1306, ARL5A, UBN2, TTC17, SMCR8,
AMBRA1, PCDHGA1, KRCC1, TOP2B, TGFBR3, PHF3, KAT6A, NSL1, ITPR2, PIAS4, OGG1, EIF1AX, TMEM14EP, CCM2L, CABIN1, CADM1, NUFIP1, NACC1, MLLT3, RALGAPA2, KMT2A, TRIM8, NUMBL, SKI, SAR1B,
ZNF800, TTBK2, ANP32B, BCL11B, RESF1, BPTF, PYCR1, WWP1, ZNF716, UVSSA, CPLX2, PIK3R2, ZNF490, JPH3, PTMA, BRSK1, ROBO2, AMPD2, DLGAP1, UBE3A, KDM6B, LYPLA2, TTLL3, CRYZL1, NRG2,
GRM5, ZNF562, DCTPP1, SIN3B, DTNA, ZNF609, L3MBTL2, DDX24, IFNAR2, PRPF40A, OTUD6B, DCK, PCDHB16, SCN8A, SEC22C, TSPAN31, LPP, TDRD3, RAB1C, ZFR, KIF1A, IPO7, ZC3H11A, FLRT3, E2F3,
PIGT, DPY19L4, KDM4A, VSIG10, ZNF585A, ARK2C, IDS, NCOA7, DCHS1, U2AF2, CCNG2, SH2D3C, RAB11FIP3, USP33, PAPOLG, MED23, ARSK, ZNF319, SNX27, PKP4, GPR161, HTR4, MAP9, CCDC112, SNX22,
MORC2, H4C14, SLC1A4, PRELID3A, STRBP, ZNF770, HAUS2, PNPLA3, KCNH2, SLC35D1, UBE2K, LATS2, CARM1, RAB11B, HPS5, LAMC1, KLC4, TMEM106C, GALNT2, PODNL1, CDK5R1, TRADD, H4C16, MYLIP, L1CAM,
KNOP1, KAT6B, TOP1, LHX2, ARHGEF10L, NEUROD1, RAP1GAP, RAB3GAP1, PRR11, ESF1, H4C2, CSNK2A3, ELK4, ACBD5, ZNF777, SBDS, FASTK, NYAP1, WDTC1, SYNJ2BP, STK35, ZNF595, SP4, SCD, TMEM143,
SLC38A9, SMURF2, POLR1D, EWSR1, ATP11B, MINDY1, TRIP11, BMP2K, PRRC2A, MYD88, RBM22, SRRT, TUBB4A, QPRT, ITM2B, GTF2IRD2B, SGCD, TNFAIP1, YTHDC2, UTP23, SLC7A1, N4BP2L2, COX20, ISY1, RPS8,
CEP57, CSAD, RNF216, NFIX, AHSA2P, DOCK9, SIKE1, RNF130, NOL12, TENT2, ZFP91, NCOA2, KANSL1, QKI, CHI3L1, MUS81, ZC3H7B, ASPHD2, SEPTIN11, POLR1B, ANKRD9, AGO3, G3BP2, CELF3, CDK13,
MARCKS, IRF2BP2, CALCOCO2, PNISR, KDM6A, NMT2, KIF5B, CDH8, ZBTB21, H4C1, KANSL1L, BRAP, WBP4, SCAF4, TSGA10, PCDHAC1, ZNF732, PPP6R2, PCDHGA5, CEP290, CDAN1, ZNF728, CHD1, RNPC3, MARCHF7,
MPLKIP, CCDC85C, MYCBP2, SMAD1, TMEM14C, LINS1, MED31, TMBIM4, SGSM2, PALLD, PHF20, FRYL, ZNF90, TAF1, PDPK2P, ANKDD1A, ELOA, TNFRSF14, TLE4, GATAD2B, APH1A, MBIP, DLGAP4, SEPTIN2, LRCH4,
BRI3, TCF3, RANBP2, PCDHGA3, ATP2B4, TMEM14B, SREK1IP1, CEP170B, MIGA1, JMJD7-PLA2G4B, GOLGA2, ZNF880, CWC27, SEC14L1, STAG2, RHPN2, SH3KBP1, PPP1R9A, DELE1, PYHIN1, DIP2A, RORA, SPATS2, SPSB3, ACTR3,
SHFL, GRID1, EPS15L1, GPALPP1, SOS2, ZNF652, CBFA2T2, SERTAD2, HUS1, KIFC2, CALCOCO1, SCN2A, PACS1, PHF1, API5, RNF24, MT-CO3, AP1AR, PPP2R5E, PTPN11, USP42, ASH1L, STRN, FSCN1, USF3,
H4C13, TPM4, MTSS2, MTHFR, NUMA1, PPP6R1, LIN7C, FAM133B, NIPBL, LZTS2, PLEC, GNB1, CEP170, KIF5C, AMOTL2, G2E3, DNAAF5, ATP8B1, OSBPL1A, RASA4B, SCAF11, CUL4A, MORF4L2, SLC22A3, NHLH2,
SP3, ITPRIPL2, NFASC, ABCC10, PRPF38B, SCRIB, OSBPL8, FCF1, UBQLN4, KCNT2, MMP16, TGOLN2, NR2F1, COL11A2, RFPL1, AGFG1, LUC7L3, PCDHGA4, LYSMD3, RHOQ, USP4, PCDHA8, ZMYM5, PCDHA6, TSR1,
ZNF585B, GPATCH2L, RUNDC3B, PPP1R16B, SMG1, PPFIBP1, SS18, WWC1, CACNA1A, SILC1, BIRC8, ZMYM3, CAMK2D, NEK5, MED13, MSANTD3-TMEFF1, RHOBTB2, RBM26, COL27A1, UBXN4, MTA1, PDPK1, SPAG9, FBXW12, IKZF5,
CNKSR2, CBARP, ZNF623, GOSR2, CTTN, KATNBL1, DBN1, GGA3, RBM27, SZRD1, UNC5B, SLC35E1, POLK, ELAVL3, PCDHGB7, ZBTB1, FBXL14, KCTD12, ZBTB38, DHFR, WNK1, LZTS1, MYO5A, FRMD8P1, PCDHGB2,
DTX3, CAMK1D, TBCCD1, CSMD2, KDM4B, CBL, FRMD8, ARPC2, RO60, UACA, PCDHA10, ZBTB35, UTP14C, N4BP1, SECISBP2, CMIP, SPEN, PCDHA1, RCHY1, PPM1K, TAP1, PCDHGA6, PCDHA5, FLCN, MMUT,
PPIG, DDR1, EFHC2, BNIP3L, MAN1C1, UTP14A, SETBP1, ABAT, KRAS, MEF2D, SETD2, PPP1R3F, HIF1A, SLC11A2, CNTNAP2, CEP350, PCDHGC3, RASGEF1A, MAPK8, DVL1P1, SF1, KCNK10, ZFX, UBXN2A, TPR,
PABPC3, EHMT1, SYNPO2, ZNF718, GNA11, GTPBP8, NIFK, PCDHGB1, NPR2, TCF4, SPART, ACER3, RPS27, BFAR, SLCO3A1, RHBDD3, RIF1, NIP7, RSBN1L, MACROD2, SEMA6A, HNRNPLL, CELF4, DNAJC1, G0S2,
FYN, RABGAP1, AQP12A, JUND, PAK4, SH3RF1, FAM222B, GNAQ, H4C5, ESYT2, MIER2, THTPA, PCDHA2, MBNL1, BHLHE41, GRK3, ZNF462, DNAJB14, H4C3, PABPC1, FBXO33, WNT3, AQP12B, REV1, ZBTB4,
PRDX2, HIC2, RGL1, MRPS5, KIAA1549, BRD1, FGFR1, ANKRD12, CCDC149, SYT6, RFK, PCDHA3, DND1, AKAP10, ZBTB20, IGF1R, BDP1, CSPP1, DUSP8, CLEC11A, ERICH1, NCK1, TSC22D2, ARL1, SMARCD1,
ZC3H15, KMT5A, TMEM69, SEZ6L2, NUDT3, ZNF641, CYP46A1, BOD1L1, SETD1B, TERF1, SERP2, ARHGAP18, TTC9B, NAV2, PPP2R5C, RASA4, LRP1B, MBD6, CHST12, FOXP1, ESCO1, EPC1, ZNF726, NUCB2, RBFA,
ZNF561, MITF, MTUS2, HIVEP3, OTUD4, NPRL3, ZNF444, WDR11, ZBTB7A, MAZ, UNKL, SVIP, H4C12, TMED10, USP28, AKAP13, RICTOR, TDRD9, FAM204A, OSBP2, SLC5A3, RPRD2, TIA1, AHCTF1, PAPOLA,
DMWD, RB1, TAFA5, CRCP, ZNF266, LIG3, ZNF654, TRAK1, DIS3L2, WAS, PCMTD1, SLC16A7, H4C11, ZBTB47, BRD10, HCN1, FAM89B, NRXN2, CCNT1, SMIM10, INTS6, CDC14B, UGDH, GTF2I, H4C9,
CHST11, MAST4, UHMK1, LRCH3, MAPK1IP1L, RUNX1T1, TBL1X, LRRFIP1, FIP1L1, LZTS3, MEX3C, ADGRB3, CDK12, SMARCC2, NTM, PDE4C, ZNF385A, SOCS5, SF3A1, PLAGL1, NADK2, LARP1B, ANKRD13B, PIK3CB, CACNB1,
FAM131A, RFPL3, TTC28, NR1D2, KICS2, CNOT3, BBS4, PAK1IP1, SNRPN, SFSWAP, ATP6AP2, RAB1B, NENF, CBX4, KLC2, ATP2B1, TAF2, ADCY2, RAB39B, ALG11, USP36, EXOC3L2, GASK1B, SMC3, PCDHGB5,
NFIC, TRIOBP, CTSC, MANSC1, CPEB4, INPP5E, KAZN, CREBRF, KMT2D, ABHD17B, SMCHD1, PKNOX1, CREBBP, TMEM242, VPS13B, TGS1, DHFR2, DDX59, SAMHD1, SBF2, GSR, ZNF117, SCARB1, CES2, SRSF11,
MAU2, AKAP8L, PMP2, TAF3, IQSEC3, TVP23C, PCSK5, AASDH, FBXO11, RASA2, UBR5, IRF2BPL, PTP4A2, PRKRA, USP35, PDCL, MAGI2, MPHOSPH8, SUMO3, RALBP1, LCOR, NELFA, TFAM, PARP10, DVL1,
LTN1, AZI2, YME1L1, RYBP, FAM43A, MRPL57, PCDHGB6, ST3GAL3, DAZAP1, VWA3A, FAM120A, GLYR1, ARID4B, TRIO, BCL10, POLG, SAV1, ARB2A, WDR82, PIGY, CMBL, ATF7IP, HRK, SAT1, MNDA,
MACROH2A2, FBRSL1, ZBTB41, NAPG, SPHK2, KATNIP, PRKACB, CACFD1, VPS52, MELTF, PARP11, RABL6, GRIA3, PTPDC1, HP1BP3, KIDINS220, KHSRP, UBXN7, SMIM10L2A, TESK1, IFT80, ALMS1, SEMA4C, PCDHA13, ADGRL1,
DVL2, RAB10, CSRNP3, SLC30A7, SYS1, MED19, INIP, RHOT1, MBD3, STOX2, EBAG9, DOK3, RLIM, DAAM1, CNTRL, CLN8, ZC2HC1A, YTHDC1, CDC42BPA, CEP295, NUCKS1, CDK14, SYN3, DGCR8, GAS2L1,
MYO6, RBBP6, DEGS1, GALNT1, SECISBP2L, ING2, BAG4, ERAL1, SYMPK, RECQL, PAGR1, NUP58, GABRB1, PCDHGB8P, PLA2G12A, FEZ2, PLSCR3, GLIS1, NDUFAF2, SNTB2, KLHL24, EP400, CBX5, ZDHHC21, SLC15A4,
FAM133A, SPTAN1, CBX3, CCAR1, RBMS3, FAM161B, PHF12, POLR2J2, PCDHAC2, AK3, RFLNB, IRS2, SOX9, PLEKHG2, ATP13A1, TMEM161A, ZFP64, GFOD1, NSUN6, APPL1, USP53, ABCB1, UPK3BL1, CRIM1, ZNF710,
MTUS1, NR1D1, RFX1, SORBS1, TIAM2, PCDHA9, ZNF281, FNIP2, ISY1-RAB43, SMYD4, SMAD5, MIB1, SCN1A, MKNK1, CCDC152, PLA2G4B, PCDHGA12, SFTPB, ANKRD11, SLC4A4, MAX, CNDP2, CHSY1, MCMBP, USP10,
SRRM2, ZYG11B, SUZ12, FGD4, DCLRE1C, PCDHGA8, CELF1, ATXN7, KTN1, SMIM10L2B, PCDHGA11, ABI2, PDP1, RFPL4A, PYURF, H4C6, NXPE3, HS1BP3, PHAX, PCDHGA9, ATP9B, CHERP, ENPP4, HS3ST1, RFPL4AL1,
PIGX, SNURF, RSRC2, TBC1D22A, LENG8
